Organism: Homo sapiens
Source: CM4AI KOLF21J CRISPRi Gene Perturbation Atlas, Harmonizome

Up-regulated genes (275):
SLC52A1, KIAA1328, CCDC17, OR13A1, CASQ1, HYAL3, UBE2NL, CLEC1B, DDTL, ACOT1, CLRN1, TNFRSF18, CALR3, TAL2, CNGB1, ZNF615, LRG1, GYS1, PABPC1L2A, OPTC, ARL6IP5, CATSPERD, OR9H1, DEGS2, TACR2,
ARSI, MYBPC1, RSPH1, KCTD21, TNFRSF19, ALDH8A1, KISS1R, UROD, VSIG10L2, KLF4, ASMTL, LYL1, SOX30, ANGPTL8, SP5, IHO1, PPEF1, PCDHB13, SELP, BICRAL, MRLN, OR2AT4, AIF1, ABI3, KCNN4,
PCDHGA9, GATA3, TRPV3, CTRB2, GHRH, KCTD4, CTAGE9, FRK, PGM5, AZGP1, ALPK2, TUBB8, CPHXL2, LOC107986837, CALHM3, FGF22, MS4A6E, SLC22A24, CHRNB2, PRSS53, PPP1R3C, GATA6, BHLHE40, PADI6, TCAP,
SCAMP1, ALDH3B1, TDRD10, ADGRF5, PCDHB9, ASGR2, PCDHGA12, FERMT3, PXYLP1, KCNH3, PRSS51, H4C12, FOXP3, LINC02798, SLC39A7, RNF26, PRKCZ, CITED1, P2RX1, CTAGE15, REEP1, TMEM40, MACROD2, MANF, SPINK9,
TEX55, TWIST1, SGCG, ARL5C, PLPPR4, ARHGEF15, MAGI2, FZD4, HES3, CYP2A6, NWD2, TMEM52B, KLHL20, SLC25A51, GNRH1, EPOP, TMEM72, EDN3, SPATA31G1, KIF12, IL40, CHST5, ZCCHC18, ODAD1, TSPAN16,
BIN2, ATOH7, PRSS21, SULT1A3, DUOXA1, NPIPB11, SLC1A7, ADTRP, MATCAP2, BTBD16, RTL9, GRIA2, FAM151A, CLYBL, C17orf107, TEX48, C17orf100, ISM2, EIF3F, LTF, C1D, MAGED4B, LRRTM2, ZC3H12D, FRG2C,
GOLGA6L7, SHOX2, NOXO1, FOXD4L5, C1orf141, DBI, KCNK9, SPMIP9, DLL4, SPAM1, NPIPB7, OOSP1, PRPH, HES5, CCN3, KCNK3, ERMN, RHBDF1, SPINK13, PRH2, CHRFAM7A, NPM2, PIAS4, NYX, PLCD4,
BFSP2, TMIGD3, ZAP70, ADAM20, ESRRA, MC1R, PRMT2IP, SLC39A5, RGN, FAM43B, MYL10, DELE1, MS4A13, PIK3R4, STAP1, CTF1, C22orf42, PRELID1, NTNG1, ZNF493, FBXO4, CYP3A4, MT3, DRP2, RUNX3,
LAPTM4A, SLC25A5, FXYD3, CARD9, NUTM2B, SLC20A2, DYDC1, CREB3L2, IL22RA1, CNTN5, EPPIN, LAMB4, FGFBP2, CELF3, ATP5MK, PTGS1, SOD3, TLE6, GPR78, KCNA3, NFKB2, TNRC18, C1QL3, BRF1, C20orf144,
PCDHGA3, GPRIN2, GOLGA8R, IL6, B3GNT5, GPR37L1, MYO1G, HSD17B8, CD52, INSM1, TNPO1, POTEI, PLK4, PRPF39, GFI1B, SLC10A6, AP3B2, EIF4E1B, CISH, EEFSEC, SCN1B, ODAD2, SEC22A, EFCAB9, TMEM139,
R3HDML, SLC7A4, ACVR2B, ITGAX, GREP1, TBX20, PCDHGA8, SMCO3, TMEM190, GLIS1, ISLR2, SLC12A3, RAVER1, HTR3B, CIMAP1B, MYH7B, BAHCC1, FEM1C, CPLX1, CLEC20A, FDXR, NFAM1, CLCNKA, RNF227, CCR7

Silenced gene: SLC66A2
